Gene list: trichostatin A-2450
Species: Homo sapiens
Database: Harmonizome dataset CMAP Signatures of Differentially Expressed Genes for Small Molecules
Set type: small molecule perturbation
Association: gene-small molecule associations by differential expression of gene following small molecule perturbation
Measurement: gene expression by microarray

Increased expression (100):
ZNF280B, FCMR, GNS, LEF1, IL36A, SLC1A3, ATP1B1, RNF6, KIAA0319L, TUBB2A, ECI2, DUSP4, CD177, AAGAB, ST3GAL4, RPGRIP1L, BEGAIN, EFNA4, SIRAL2, PRAMEF11, GYPB, GPR65, JAG1, CNIH3, MCAM,
APBB2, ZER1, ATP6V1A, SCRN3, FOXO1, ETV1, AREG, LMF1, GK, STON1, RAB26, HMGN5, ACOX1, OSBPL10, NDRG3, TNFAIP1, DHX57, CD59, DNAJC6, PFN2, HRH4, NOTCH2, BLVRA, FAM153A, EPAS1,
MARCKS, AP4E1, RBPMS, CPM, DHRS9, PCDH9, MEF2C, AFF1, MNX1, PLCL1, MPZL1, ITIH4, MAN1A1, SLC2A8, ACVR1B, CRAT, GM2A, MTSS1, GNAQ, B9D1, TPMT, RBFOX2, KIAA0513, CCR2, RASAL2,
IQCK, RNF126P1, ROCK2, ATP2A3, PTK2B, PDE4DIP, CRMP1, EPS8L1, ZC2HC1A, ALDH8A1, SPTLC2, BCL2, MTUS1, PFKM, ZNF235, CXCL6, SP110, HOXA1, ADGRL2, PLS1, ZNF3, POU4F1, MAX, DKK2, NCAM1

Decreased expression (99):
- IFI6 (interferon alpha inducible protein 6)
- ACYP2 (acylphosphatase 2)
- AAAS (aladin WD repeat nucleoporin)
- STX1A (syntaxin 1A)
- MRM1 (mitochondrial rRNA methyltransferase 1)
- TERT (telomerase reverse transcriptase)
- ZNF76 (zinc finger protein 76)
- RNF122 (ring finger protein 122)
- PACC1 (proton activated chloride channel 1)
- IL3RA (interleukin 3 receptor subunit alpha)
- TET3 (tet methylcytosine dioxygenase 3)
- FBXW4P1 (F-box and WD repeat domain containing 4 pseudogene 1)
- LINS1 (lines homolog 1)
- ZNF137P (zinc finger protein 137, pseudogene)
- DCAF13 (DDB1 and CUL4 associated factor 13)
- CCRL2 (C-C motif chemokine receptor like 2)
- LIMD2 (LIM domain containing 2)
- SPAG4 (sperm associated antigen 4)
- P2RY11 (purinergic receptor P2Y11)
- BTBD18 (BTB domain containing 18)
- ACADS (acyl-CoA dehydrogenase short chain)
- CDKL3 (cyclin dependent kinase like 3)
- FBXO46 (F-box protein 46)
- SPR (sepiapterin reductase)
- TSPAN2 (tetraspanin 2)
- CDK3 (cyclin dependent kinase 3)
- ZNF480 (zinc finger protein 480)
- DOK3 (docking protein 3)
- CES3 (carboxylesterase 3)
- GTPBP6 (GTP binding protein 6)
- LAIR2 (leukocyte associated immunoglobulin like receptor 2)
- ACVR2A (activin A receptor type 2A)
- CLPB (ClpB family mitochondrial disaggregase)
- PGGHG (protein-glucosylgalactosylhydroxylysine glucosidase)
- STAG3L4 (STAG3 cohesin complex component like 4 (pseudogene))
- BGLAP (bone gamma-carboxyglutamate protein)
- SH2D4A (SH2 domain containing 4A)
- GPR27 (G protein-coupled receptor 27)
- ASPSCR1 (ASPSCR1 tether for SLC2A4, UBX domain containing)
- HAMP (hepcidin antimicrobial peptide)
- TTLL1 (TTL family tubulin polyglutamylase complex subunit L1)
- HOXC8 (homeobox C8)
- CD79A (CD79a molecule)
- CEP170B (centrosomal protein 170B)
- RCAN3 (regulator of calcineurin 3)
- DVL1 (dishevelled segment polarity protein 1)
- GABRA2 (gamma-aminobutyric acid type A receptor subunit alpha2)
- AXIN1 (axin 1)
- CLCN5 (Cl-/H+ antiporter 5)
- SNAPC2 (small nuclear RNA activating complex polypeptide 2)
- NIPAL2 (NIPA like domain containing 2)
- OVGP1 (oviductal glycoprotein 1)
- TRANK1 (tetratricopeptide repeat and ankyrin repeat containing 1)
- ZNF177 (zinc finger protein 177)
- VWA1 (von Willebrand factor A domain containing 1)
- CHML (CHM like Rab escort protein)
- ERN2 (endoplasmic reticulum to nucleus signaling 2)
- IL1R2 (interleukin 1 receptor type 2)
- GMIP (GEM interacting protein)
- UPK3A (uroplakin 3A)
- TEDC2 (tubulin epsilon and delta complex 2)
- NFS1 (NFS1 cysteine desulfurase)
- SPATA2L (spermatogenesis associated 2 like)
- LANCL2 (LanC like glutathione S-transferase 2)
- NOL6 (nucleolar protein 6)
- PGGT1B (protein geranylgeranyltransferase type I subunit beta)
- LOC257152
- ZNF804A (zinc finger protein 804A)
- VEGFC (vascular endothelial growth factor C)
- GNRH1 (gonadotropin releasing hormone 1)
- PNOC (prepronociceptin)
- RASSF1 (Ras association domain family member 1)
- NPFFR1 (neuropeptide FF receptor 1)
- GPX2 (glutathione peroxidase 2)
- NEUROD4 (neuronal differentiation 4)
- MRAS (muscle RAS oncogene homolog)
- TIGD6 (tigger transposable element derived 6)
- GRIP2 (glutamate receptor interacting protein 2)
- ZNF668 (zinc finger protein 668)
- PRSS12 (serine protease 12)
- CTSO (cathepsin O)
- CNPY4 (canopy FGF signaling regulator 4)
- OXCT2 (3-oxoacid CoA-transferase 2)
- KLHL28 (kelch like family member 28)
- USP36 (ubiquitin specific peptidase 36)
- HYAL3 (hyaluronidase 3)
- ZNF747 (zinc finger protein 747)
- E4F1 (E4F transcription factor 1)
- HTR2B (5-hydroxytryptamine receptor 2B)
- BEST1 (bestrophin 1)
- NINJ2 (ninjurin 2)
- FGL1 (fibrinogen like 1)
- NXPH4 (neurexophilin 4)
- C1orf56 (chromosome 1 open reading frame 56)
- NOTCH4 (notch receptor 4)
- PIM2 (Pim-2 proto-oncogene, serine/threonine kinase)
- HIVEP3 (HIVEP zinc finger 3)
- EMID1 (EMI domain containing 1)
- SCGB2A2 (secretoglobin family 2A member 2)
